Myotonic Dystrophy 1 Vs Non-Myotonic Dystrophy Markers In Human Skeletal Muscle GSE48828
Homo sapiens, Enrichr library HDSigDB Human 2021

Study: GSE48828
Set type: gene signatures collected for Huntington's disease research
Resource: https://www.hdinhd.org/

Genes (9):
C1QTNF3, COL4A3, DYNC1I1, HNRNPAB, NNMT, PFKFB1, SLC38A1, SOX6, TUBA1C
